Gene list: Furafylline
Species: Homo sapiens
Database: Enrichr library LINCS L1000 Chem Pert Consensus Sigs
Set type: genes differentially expressed after treatment with a drug or compound
Resource: https://maayanlab.cloud/sigcom-lincs/#/Download

Up-regulated or higher (241):
CDC27, TM4SF1, POLE2, PRKAR2B, TSPAN12, SELL, PTPRN2, EFNB2, MAGEA4, HACD3, LRRC8D, METTL9, AKR1B1, TYMS, UCHL1, DNTT, S100A6, CHGB, SCG5, GPR88, TGFBR3, PRDX3, DLK1, NES, KRT15,
RAB11FIP1, NNT, RTN2, GDPD5, RAPGEF4, PELI1, CD164, NAA16, UROS, DNM1L, LYVE1, GSTA1, B3GNT2, CX3CR1, MIA, CNOT4, CTSZ, GABRP, TLE4, AK1, FKBP11, PLBD1, GOLT1B, DNM1, LTF,
GPRC5B, C5AR1, MANSC1, CHMP6, MDFIC, HSPH1, LPL, FABP4, AZGP1, EIF5A, MYO1D, NRIP3, SOX10, RAP2A, CTSS, FOSL2, CEP57, LEPR, PLPP3, CD200, PDE2A, FCN1, HMMR, TARBP1, PPFIBP2,
PCNA, COG5, ACTB, TNFRSF14, ELP1, POT1, RBPMS, FOCAD, LPAR6, TERT, PIR, SLC12A2, GUCY1B1, IRF4, HOXB2, CES1, CD36, SLPI, SCRG1, NDFIP1, PRKCH, PIP5K1B, KLF2, OPRPN, PLVAP,
CAVIN1, G0S2, MEF2C, TMEM47, HSPB7, RFC3, TRIP6, CD34, EFHD2, PIK3C2B, RBM34, ALOX5, FPGS, NPY1R, MMD, RGS2, SPRY1, CHST15, RBP4, ASCC3, PLCL2, NIPSNAP2, TSPAN13, UGP2, ITGAM,
STIMATE, NEU1, CTNND1, MAGEA3, MFHAS1, ZNF652, FANCL, ADA, LYPLA1, JCHAIN, ARL6IP1, PLK2, ARMCX2, RNF128, RGCC, BACE2, TBC1D4, COG2, TAL1, PRR15L, BEX4, KCNJ8, TNFAIP2, MLLT3, VWA8,
EIF4G1, FCHO1, FKBP1B, MYBPC1, ATP6V1D, PHF11, DOK5, COL14A1, DEPP1, COASY, SORBS2, TNS3, DGLUCY, ST6GALNAC5, LDB2, ISYNA1, LRIG1, SCGB2A2, RIMS3, ARMCX1, HBD, MPPED2, CHRDL1, CCN3, IL11RA,
FXYD5, PHLDA1, LAMA3, GSTP1, CLC, TF, ARL4C, HSP90AA1, ICAM2, RPIA, NDN, MICB, EGR1, SYNM, DACT1, PLIN2, CDKN1B, EGR3, STC2, UCHL3, CD302, PIP, MYB, ATF3, ADD3,
VCAM1, CA2, STOML2, SST, HMG20B, GGH, NSG1, BCL2, CASP10, ADA2, CYP11A1, ALDH3A2, HBB, GAB2, NID2, NRP2, TUBG1, MICU2, VTCN1, UBE3B, PGF, CD9, NAMPT, FAM20B, ALAD,
ARHGEF3, SYK, SLC25A14, DLD, CILP, DUOX2, PEG3, MAGEA6, LSP1, MAGEA12, PPIF, ABAT, FAM117A, CD300A, NPTX2, GRB7

Down-regulated or lower (246):
IFITM1, C1QL1, NGRN, SLC3A1, LTBP1, CASP2, GFPT2, EXPH5, PFDN4, IFIT1, MRPL12, PDZK1, CLU, NSDHL, TAGLN, HMGCS1, SLC12A1, CNDP2, IL36G, RAD23B, HNRNPL, ACSL5, PER2, VPS28, SQLE,
ACAA1, TIMM22, NFKBIB, CCN2, EPB41L3, IRS1, CD1E, EZR, DEFB4A, TFPI2, NR2F6, ITPK1, AOC1, CLCA4, ACTA2, JUND, PLPP1, TOX3, LAP3, FAIM, KRT75, SEMA6A, RGS17, SPRR1A, FLRT3,
MMP7, ANOS1, CEACAM6, IGF2BP3, RETREG1, SP110, GGTLC1, CA4, EEF1D, ZIC1, STC1, IGFBP4, BTG1, PLEKHA5, NUAK1, TRIM14, SLC7A11, CYP26B1, AKAP8, MMP10, ABHD6, FSTL1, ISG20, PCMTD2, UTP14A,
DUSP1, KRT6A, SOWAHC, CA12, DHCR7, LIN37, SLC39A8, SDC1, RAB17, SLC25A1, PRODH2, SCD, WLS, EIF2S3, NVL, BASP1, OAS1, EAPP, WFS1, BRD4, HSD11B2, DEGS1, PLS3, AIM2, CEACAM5,
RCN1, FKBP10, FGFR1, IFI6, MT2A, BHMT, TRH, BTBD1, FYB1, SALL1, FKBP5, SPOCK1, CXCL13, SPRR3, SLC22A5, RAP2C, POSTN, SLC37A4, LOX, GPR87, IFI27, PIP4K2C, PDGFC, CFLAR, MED13L,
RPL39L, SERPINB4, L1CAM, GOLGA8A, YTHDF1, GGT1, CBR3, SFN, STK39, FAR2, TSPAN9, MTUS1, BCAS1, CAMK2N1, LPCAT1, CARMIL1, TACSTD2, P2RX5, IL7R, HOXC6, CCL19, HERC6, CRTC3, CCDC47, GPC1,
CD99, ACAT2, SPRR2B, ZBTB16, SLC6A14, ISG15, PDE4D, CAST, PDIA3, MAP3K4, MGAM, TRPM4, HNRNPA1, DNAJC12, NDRG1, GPM6A, CIB1, CYP24A1, S100A2, IFI44L, SETD5, DPY19L1, LAMA2, TMCC1, LAMP3,
CXCL9, CCNI, SPINK5, ATP6AP1, CADM1, TUFT1, SOX9, NHERF1, LAPTM4B, ASS1, FOXF2, FADS2, SAP30, CNOT2, IDO1, JAG1, FAP, PKP1, LGR4, SERPINB3, NNMT, CDK6, PAX6, ATP1A1, SLC4A4,
TGFA, CP, HOXC10, SPTSSA, MSMB, S100A7, SRGN, NKX2-2, SLC22A4, PDZK1IP1, TSPAN1, GLI2, SLC26A2, TMC5, AQP3, ANGPTL2, RPS4Y1, HOXB6, TENM1, ASB13, F3, CDKN2A, HGD, NEUROD1, IFIT2,
IRF7, S100A10, CALML3, CEACAM7, NR2F1, WEE1, AOX1, DEFB1, EVC, SERPING1, KRT18, SPRR1B, BRD2, SLC1A1, LY6E, MICAL2, NAP1L1, FBLN1, UBE3C, SLC7A5, EGF
